A549 EED226 1ΜM 72H
Homo sapiens, Enrichr library Sciplex Drug Perturbation Signatures 2025

Set type: genes differentially expressed after treatment with a drug or compound
Resource: https://jaspar.elixir.no/

Up-regulated or higher (500):
RPL12, RBBP6, HLTF, PPIA, BTBD9, CDK17, TESC, SPATA6L, MEF2D, NRP1, TMC5, NR1D2, TCF7L2, AGTR1, SLC35F3, NTRK3, GANAB, AHCYL2, LRP5, AKAP12, AVIL, RALGAPB, ICE2, CACNA1D, SSH1,
RAI14, PRKCA, PTPRM, PACS1, RHOQ, MACROD2, EVA1C, PPP2R3C, DDHD1, SH3PXD2B, NRG1, WDR72, DAAM1, SPINT2, TRPC4AP, BCL2L1, EBF1, COL4A4, EPC1, KATNIP, BAG1, SVIL, TAX1BP1, BICC1, SLC33A1,
LIMCH1, TTC39C, ZSWIM5, LPGAT1, SRPK2, BZW2, ELL2, DNM3, DSPP, NTN4, NUMB, ERBIN, RORA, MAP4K3, PCDH9, EML4, ARHGAP12, SMURF2, GTF2E2, OSBPL1A, PLPP3, CHGB, SH3D19, MAPK8, BRWD3,
GLI2, ENAH, ZNF277, MYADM, AGR2, HID1, EGFR, ABTB2, MARCHF7, TM4SF4, RAB7A, FAM120A, MGA, TM9SF3, SEC23A, PARVA, DKK1, PIGB, NPAS2, SEMA4B, APLP2, TPST1, PLA2G4A, MYO1D, MUC5AC,
DSTN, NOP53, GPAT3, SFTPA2, EFNA5, PDIA3, PCNX1, EGR1, SBF2, CSTPP1, SLC29A4, CYP3A5, FLVCR1, SKIL, KIAA0232, TBC1D8, SSR1, MAPKAPK2, NCOA3, LGR4, AP3B1, UBA6, USP34, SLC25A21, LARP4B,
EIF4B, DNM2, RPS27, SPG21, RASSF8, RPS15, CRIM1, USP36, BICD1, FGB, HUWE1, RPS7, ZBTB20, BTBD7, GREB1L, ARHGAP42, FKBP3, SCMH1, RNF19A, NCAPG, CASTOR2, PDE10A, CABLES1, GOLGA3, NOTCH2,
PLAUR, YBX3, TRAM1, ATP2A2, PIP5K1A, UGGT2, CACNB2, LRMDA, PLEKHA7, OSBPL8, BMP6, HIP1, TMEM165, RHOBTB1, BCAS1, C1RL, TPM1, CUL3, ABHD17C, EZH2, RBM39, DHX57, BCAS3, PAPPA, TC2N,
DUSP16, LPIN2, SMAD3, RPL31, RASAL2, SLC22A3, COL5A2, DSCAML1, GARNL3, FAM13B, CPLANE1, USP9X, MYO9A, RC3H2, RPH3AL, SEPTIN9, IGFBP3, MBNL1, SHLD1, BLTP1, ALCAM, PDGFD, RCOR3, KLHDC10, PRG2,
TARBP1, ZMIZ1, TANC2, GFPT1, TPCN1, SEC31A, LRRFIP2, STXBP3, EZR, SERPINA2, RNF38, EEF2, RIN2, TTC28, FGA, PDK4, GPCPD1, TCF12, CRY1, AXL, HNRNPF, ARHGAP21, YWHAZ, SLC20A2, SP3,
UBE2G1, PTGS2, ACYP2, CDK12, DGKD, NR4A1, KIF16B, ARF4, SIK2, CP, GOLGA4, WBP1L, SEMA3C, TGFBI, PDE1C, TFPI, AATF, EXT1, MTDH, RCN1, ATXN1, DSTYK, CTCF, NECTIN2, TANK,
AGFG1, DERA, ITM2C, FILIP1, RAB1A, TMEM156, HILPDA, LHFPL2, RPL13A, TTC3, OSBP, BBS9, SOS1, FN1, PHACTR2, MAP3K2, HIBCH, CA12, LRRFIP1, WWP1, FNDC3A, SIK3, LSM12, UBTD2, PDE7A,
KLF5, RTN4, CDC42SE2, CYP20A1, NFAT5, ADIPOR2, SAMD5, ITGB5, ZNF518A, KMT5B, TENM3, FNBP4, ERC2, BCAR3, GCC2, AGAP1, ZMYND8, ELMO1, MEF2A, WIPI1, AKT3, ADAMTS10, YTHDC2, PPP4R3A, MPZL1,
SMAD5, UBR2, PLEKHA5, CDYL, ANK3, P3H2, BMP1, NUCB2, BMERB1, RAB2A, KLHL2, PLEKHH2, MTUS1, ZMAT4, PM20D1, SLC2A3, ITGB1, RPS23, UBE2E3, PPM1B, PSME4, SFMBT2, MAP3K21, SUSD1, TRIO,
ZNF827, CA9, CCDC68, CDC42BPA, FAF2, MBD4, RARRES1, KLF6, ZC3HAV1, OGA, PCSK5, TXNDC11, CNKSR3, SMARCA1, GRB14, CANX, SMAD2, PTPRK, COPA, CCDC88A, SEC24D, RIMKLB, KCNJ14, SH3RF1, LRRC23,
SHANK2, PHF2, SAMD4A, ATG10, GNG12, UBE3D, GALNT15, MINDY2, UACA, EPS8, EIF4A1, PON2, HGSNAT, ATXN3, DPY19L1, GBE1, UBE2Z, LRP1B, NPLOC4, ARB2A, SRP54, ACTR2, RPL37A, PPIB, DENND4A,
ANKRD44, EHBP1, PPP4R3B, TMTC2, TRIM66, SELENOF, UBE2E2, PLOD2, UTY, TMOD3, HPCAL1, GNAQ, PABPC1, APP, DHRS3, HAVCR1, TLN1, POLDIP3, TMEM209, NIPBL, AVL9, NAP1L4, BRD3, PARD3, NCOR2,
HM13, STT3B, PPP2CB, MVB12B, PALLD, DNAAF9, PLPP1, HIPK3, ZDHHC20, TMEM65, NDEL1, SESTD1, CYB5B, CSNK2A2, MCU, IBTK, SPTLC2, ZZZ3, SNX9, RAP1B, TMEM263, ARHGAP26, DCBLD2, FA2H, KIAA1549,
USP8, RNF115, TAF1B, PPP3CC, VCAN, ARHGEF28, ETNK1, SLFN5, PHLDB2, FBXO16, ATXN7L1, GALNT1, ITGB4, IER5L, ZNF292, RALGAPA1, ABI2, ABCC3, CEMIP2, CUL5, TRAPPC9, NBEAL1, RHPN2, RBM6, RAB6A,
BCLAF3, FNDC3B, COL4A5, ZMYM2, MUC5B, ERCC1, FAM107B, FGG, MAP1B, PMEPA1, SCFD1, GCLC, KIF13B, ZNF592, LGALS12, HEATR5B, SHTN1, LRBA, TFF1, FBXW7, GSAP, ACBD6, PITPNC1, MYO1B, SLC38A1,
JMJD1C, TGFBR2, GMDS, TBX3, THSD4, BRF1, MIA3, GSE1, USO1, NME7, SRGAP1, LDLRAD4, PCCA, CARNMT1, FSTL4, MAP3K14, HMBOX1, STAT5B, SUCLG2, PDIA5, STAMBP, PAPSS2, CFH, UBE2D2, RAP1GAP2

Down-regulated or lower (499):
TMTC3, AKR1B1, RAD51B, ANXA2, GPRC5A, XXYLT1, CALR, EPHA2, XPO1, HSPA9, ANXA1, TM4SF1, EXOC6B, SLC39A11, ALG8, GSR, RTN3, RPL6, MGAT5, AAK1, MAST2, AMIGO2, PKP4, RNFT2, CLU,
S100A6, HDAC8, BBS4, SLC3A2, TOM1L1, RPRD2, SMC4, KNTC1, HERC1, AARS1, LY6E, DLG1, CD81, PMVK, KDELR1, RPS11, TBC1D32, PROC, CEACAM6, ZMYM5, SERGEF, PPP1R12A, PSMA7, TM7SF3, PSMB3,
LRRK2, POLR2A, ASXL1, CLTC, MYOF, MYO1E, SETD2, TMEM135, RPS8, KLF13, EPHA6, NSMCE2, ACACA, RPL27A, PTPN12, MAST4, CDK5RAP2, KCTD20, S100A4, PERP, TMEM164, ZNF562, RPLP2, KIF11, RFX7,
B4GALT5, NSD2, GPC6, XRCC2, ZEB1, S100A10, GART, ACAP2, BICDL1, LPP, CUX1, MGST1, COG5, PIR, VAC14, ABTB3, UBA1, CNTN1, YWHAQ, MAP3K20, RNF145, WDHD1, KRT8, ALDH3A1, CMTM8,
MCM8, PCDHB16, CELF1, HADHA, CHCHD2, NHS, VDAC1, SLTM, TOB1, MUSK, TMEM179B, ZC3H3, NHSL1, STIP1, POFUT3, STK24, TUG1, CNOT1, TUT4, NUSAP1, DCTN2, ZSWIM7, RNGTT, DMXL2, CCDC91,
BLTP2, PLCB4, ADNP, NQO1, RNASE3, MINK1, BIRC6, BRIP1, MARK3, CLEC16A, DCAKD, NDUFB10, CENPF, NETO2, C2CD5, CHTF8, RBFOX3, PLEC, ZCCHC7, SMARCE1, CDR2, MYO5A, SLC7A5, BSG, ARHGAP24,
TNS3, CHD1, AOPEP, CLN6, ATP1B3, XPNPEP3, RFWD3, HIF1A, GOLM1, TGFBR3, VMP1, MIA2, YAF2, SPACA6, SFXN5, RPS19, UBE3C, CHORDC1, TXN2, VTI1A, SCD, DSG2, ACTN4, TALDO1, RNPEP,
TJP1, TMEM245, SYAP1, ENO1, SLX4IP, CNOT2, COA1, LMNA, LAPTM4A, SUMF1, MAPKAP1, ABHD2, HSPG2, RPL18, MLH3, NSUN4, PTPRJ, EREG, VSIG10, SINHCAF, UBE2D3, TBC1D22A, CKAP4, RPL19, USP32,
SEM1, MYO10, KRT81, R3HDM1, SCAMP3, ZFAND6, ASXL2, IARS1, PTPRG, EIF4G1, UVRAG, PRKDC, TNFRSF10A, KRCC1, KTN1, GCLM, KLHL20, ABCC1, GTF3C1, EPAS1, GLIS3, SYNE2, TXNRD1, RPL29, DHX30,
MKLN1, DNA2, EXOC4, CAPNS1, TEAD1, MMS22L, WNK1, TAF15, UBTF, FDPS, KPNA1, BTG1, HNRNPU, NT5C2, PHF20L1, PLCH1, SYNGR2, DYNC1H1, PDE4D, ESYT2, KIAA1328, MKI67, PDS5A, FOXK1, TBC1D5,
FRK, BRCA1, CD320, NCAPG2, EMP2, LRRC28, HSP90AA1, DNM1, RAB10, PRRC2C, TP53I3, VPS35, FLNA, GPX2, BPTF, SURF4, MTMR3, DHDDS, PRDX5, LCLAT1, SON, CYRIB, DOCK10, TFPI2, CAMK2D,
MELK, MRTFA, SLC7A11, ECE1, ROCK1, LAMB1, BFAR, ORC3, GPR135, BAZ1B, SKIC3, RBM47, ASAP1, CKAP5, NLGN4Y, AKR1C2, MTCL2, PKM, FAM222B, N4BP2L2, WWOX, FAF1, GDI2, HNRNPLL, RSPO3,
NR6A1, VIM, RGS3, TPM4, ST3GAL3, AKAP13, PDE3A, MAP3K1, LIMK1, IKBIP, NFIB, TRIM27, ICMT, CDCA2, ATP2B1, RNF213, TFDP2, TPR, TUBA1B, ATG5, IPO7, NEDD4L, MAP7, MCM4, IGF1R,
TKT, CCNT1, AUTS2, REV3L, POTEF, CPLX2, EIF2B3, MEGF9, MARCKS, SLC20A1, INTS9, VASP, SNRPB, FKBP5, ZNF638, NAA50, CHD9, TET3, INPP4A, GRAMD1B, SACS, CAMKMT, KYAT1, PDLIM5, AKR1B10,
CSGALNACT1, FLNB, RBM5, ATP5MC3, RDX, PHGDH, C5, POLR1A, RPLP0, SIN3A, SLC1A5, ENOSF1, SPTBN1, KLHL22, AP1S3, TAF3, TUBB, ROCK2, DNAJC5, PDE7B, NCAPD2, XIAP, GRIN2B, CHST11, AKR1C1,
RIC8B, RDH11, RBL1, RHBDF2, PTMA, CYP24A1, HERC2, ABCC2, MPG, GTF2F2, HSPA4, APTX, PTGES3, KRT18, SQSTM1, PSMF1, POLR2L, AKR1C3, ATXN2, AFF1, CLNS1A, LRSAM1, NRIP1, TMEM230, SCAI,
BAX, ANKH, PA2G4, SMG1, SETD5, ECI1, SNX25, STIL, FTH1, POLD3, CNOT10, IQGAP1, GAPDH, JPT1, ANP32B, LRP10, AHNAK2, ANKFY1, ZFYVE16, RPS5, MAPK6, CCT3, COL4A3, GPR39, CLIP2,
SYT1, CENATAC, NRCAM, GATAD2A, UBL4A, CLPTM1, FNBP1, RERE, RAPGEF1, TBL1XR1, MLEC, RHOA, IGF2BP1, EIF5AL1, PACSIN2, RSU1, SBNO1, KIAA1958, PHC3, UGDH, FIGN, ACOD1, USP47, CDC50A, MOB3A,
SSH2, TFAP2A, KPNB1, HDLBP, DIAPH2, PRDX1, PNPT1, STX8, NUP153, TPD52L1, RNASEH1, ARPC2, PFN1, RPS17, ALDH1A1, ZKSCAN1, CENPP, PUM1, FASN, UBAP2, MSRB3, TACC2, RAB3GAP2, LARP1, ECT2,
ADGRG6, KPNA6, FBXO42, INTS7, AHI1, TOMM70, DNM1L, CADM2, PHACTR4, SMG6, AIG1, FADS2, RMDN3, MDM2, ADAM17, NPEPPS, WDR62, EPHX1, PSPH, MSH6, RBM23, FTL, CCND3, CDS2
